Evalutation Ngly1 Deficient Mef GSE121475 1
Mus musculus, Enrichr library RNAseq Automatic GEO Signatures Mouse

Study: GSE121475
Set type: genes differentially expressed between conditions of a GEO RNA-seq study

Up-regulated or higher (250):
9930111J21Rik1, Abi3bp, Acot2, Adamtsl3, Adar, Adh7, Adm2, Agrn, AI607873, Akna, Aldh18a1, Aldh1l2, Angptl6, Ank, Ank2, Anks6, Apobec3, Apol9a, Apol9b, Arhgef28, Arl15, Ascc2, Ascc3, Atf6, Atg12,
Atxn1, Avil, B2m, Bbc3, Bst2, Ca6, Cacna1b, Cacna2d1, Cd244a, Cd74, Cdh23, Cdr2l, Cdsn, Cdyl, Cdyl2, Cebpb, Cebpg, Cenpq, Chac1, Chd7, Clptm1l, Cmpk2, Col18a1, Col6a3, Csprs,
Cth, Cul2, Cxadr, Cxcl5, Cyb5r1, Daxx, Dcp2, Ddit3, Ddx60, Dgat2, Dip2c, Dpysl3, Dus2, Ebf1, Egfr, Egr1, Eif2ak2, Emb, Epg5, Erlin1, Esf1, Fhdc1, Flrt2, Foxd1, Fuom,
Fyn, Fzd4, G6pc3, Gbp3, Ghitm, Glce, Gm15280, Gm2619, Gm6548, Gnpnat1, Got1, Gpr176, Gpt2, Grem1, Gss, Gtpbp2, Gvin4, Gypc, H2-D1, H2-Q4, H2-Q6, H2-Q7, Hdac4, Hdgfl3, Helz2,
Hgsnat, Ifi203, Ifi204, Ifi211, Ifi27l2a, Ifi35, Ifi44, Ifih1, Ifit1, Ifit3, Ifitm3, Igsf10, Igtp, Iigp1c, Insyn1, Irf7, Irf9, Irgm1, Irgm2, Isg15, Kcnk5, Klf4, Lama2, Lamtor3l, Lclat1,
Ldlrad3, Leprotl1, Lgals3bp, Lgals8, Lgals9, Lonrf3, Ly6e, Ly9, Marcks, Mcm8, Mfap1a, Mfap1b, Miga1, Mmp2, Mndal, Mtm1, Mtr, Mtrr, Mx2, Myo1b, Nmi, Napa, Ndrg1, Nfil3, Niban1,
Ntn1, Oas1a, Oas1b, Oas1g, Oas2, Oas3, Oasl1, Oasl2, Ogfr, Osbpl2, Pappa, Parp14, Pawr, Pax3, Pcdh17, Phf11d, Pla2g12a, Plekha4, Pmaip1, Pogk, Ppic, Ppp1r15a, Prkg2, Prrg1, Psmb8,
Lars1, Ptprg, Ptx3, Pycr1, Rab39b, Raet1d, Rasa1, Recql4, Relb, Rhbdd1, Ric8a, Rigi, Riok3, Rnf114, Rnf213, Robo1, Rpl15-ps2, Rpl15-ps6, Rpp40, Rps6ka2, Rsad2, Rtp4, Samd9l, Selenow, Serpinf1,
Sesn2, Aig1, Shisa5, Sirpa, Skic3, Slc1a4, Slc1a5, Slc30a4, Slc43a3, Slc6a9, Slc7a11, Slco2a1, Slfn8, Smim13, Soat2, Sp100, Sp140, Srfbp1, Stard5, Stat1, Stbd1, Stc2, Sulf2, Syt7, Tap1,
Tbx20, Tenm4, Thbd, Tmeff1, Tmem11, Tnc, Tor1aip1, Tor3a, Trib3, Trim12a, Trim30a, Trim30d, Trim34a, Ube2l6, Ube2w, Ulbp1, Usp18, Vcan, Xaf1, Zbp1, Zbtb18, Zc3hav1, Zfp608, Zfp966, Znfx1

Down-regulated or lower (250):
2310022B05Rik 2900026A02Rik A930004D18Rik Abca9 Abcc5 Adcy7 Adk Aff3 Aga Akr1b1 Als2cl Ankrd44 Apcdd1 Aqp1 Arhgap18 Arhgap19 Arhgap32 Arhgef5 Arl6ip1 Asap1 Atg9b Atxn7l1 B3gnt3 BC034090 Bcl9l
Bend4 Cacna1a Ccdc120 Ccnb2 Cd81 Cd9 Cdca3 Cdh11 Celf2 Cenpa Cfap20dc Cgn Cgnl1 Chd3 Chmp4c Chrnb1 Cnn2 Col7a1 Coro2a Cpxm2 Creb3l2 Creld1 Cryab Ctsh Ctxnd1
Cul7 Cyba Cyp1b1 Dag1 Dbi Dchs2 Dclk2 Ddx3y Dhcr24 Dlg1 Dlg3 Dmpk Dmxl2 Dnajb4 Dusp1 Dusp22 Dusp7 Dync2i1 Dzip1l Efemp1 Elovl6 Hlf Epb41 Eps8l2 Esr1
Evc2 Fam43a Fbxo2 Fgfbp1 Fhip1a Fkbp14 Flot2 Fzd2 Gabre Gale Galnt7 Gas2l3 Gas7 Gbe1 Gjb4 Glis3 Gm2a Gm5043 Gm8603 Gnai2 Gng10 Gprin3 Gspt2 Gucy1a2 Gulp1
Hand2 Has1 Herc3 Hic1 Hoxa10 Hoxa9 Hoxd11 Hoxd13 Hs6st2 Hspa1b Hspa4l Hspb8 Dap Ids Igf2r Ikzf2 Ildr2 Iqsec1 Isyna1 Kank1 Kank2 Kdm3a Kdm5d Mpp1 Kirrel3
Klhl30 Krabd3 Kremen1 Lama5 Lamc2 Llgl2 Lmx1b Lnpep Loxl1 Loxl2 Lrba Lrrc1 Mab21l2 Maged1 Mboat2 Meox2 Met Mfap3l Mgat3 Mknk2 Pfn2 Msrb2 Mvd Myl12b Myo18a
Myrf Nalcn Nherf2 Nhsl2 Npepps Nrn1 Nsdhl Nuak1 Nwd1 Oaz1 Osbpl3 Patj Pcyt1b Pcyt2 Pdgfd Pdlim2 Pfkl Pgap1 Pgpep1 Phka1 Pim1 Pir Pkm Pkp2 Pkp3
Plekha7 Plekhg4 Plekhh2 Plin3 Plxna2 Pnpla6 Ppl Prickle1 Prkar2b Ptpn5 Ptprd Ptprf Tns1 Rab12 Rassf7 Rbm12b1 Rbms3 Rcn2 Rorb S100a4 S100a6 S1pr3 Sc5d Scd2 Scml2
Scrn1 Sema3e Sema3f Sema5a Setbp1 Sh3rf2 Shroom2 Skida1 Slc39a13 Slc6a6 Slc8b1 Slco4a1 Snta1 Acat2 Sod1 Spaca6 Srgap3 St3gal5 Syce2 Tbx3 Tcf7l2 Tcp11l1 Tesk2 Tgfbr2 Tgfbr3
Thbs1 Tinagl1 Tle5 Tmem158 Tmie Tns4 Tnxb Tpi1 Tram1 Trim24 Tspan2 Tspan5 Tspan7 Uqcrh Vegfd Vgll4 Vstm5 Wdr6 Wnt9a Zdhhc2 Zdhhc8 Zfp518b Zfp521 Zfp993 Zic2
